MGS584 Human myocardium ischemic cardiomyopathy after Heartmate I v before GSE21610
Homo sapiens, Enrichr library SysMyo Muscle Gene Sets

Study: GSE21610
Set type: genes differentially expressed in disease samples or models against controls
Resource: http://sys-myo.rhcloud.com/

Down-regulated or lower (127):
TNFSF13B IGLVI-70 TECRL SCAMP1 SMURF2 MARCKS PCDH12 ETNPPL PTP4A1 PPP1R3C VMP1 PDGFD IGFBP4 DUSP13B GAS2L3 CD14 TP53INP1 STARD7 BHLHE40 NINJ1 GXYLT2 TMEM135 WDFY1 BASP1 NPC2
THBS4 MN1 COL5A2 NFAT5 TRNP1 LDC1P GALNT1 PAGE1 SCN4B RP11-432J9.6 ZCCHC24 SYNC KCNIP1 VCAN COL1A1 HAUS8 CTB-31O20.9 MEF2C RP11-899L11.1 RP1-149A16.17 CTA-299D3.8 CHST12 PRICKLE1 CTD-2170G1.2 PSG4
PLVAP UBXN4 PRKAR2B TNFSF10 CES2 HMOX1 ME1 SOX10 FZD8 SERPINF1 PLK2 GNB1 COL17A1 GZF1 LITAF FLRT2 PLEKHB2 PLEKHA8P1 CTHRC1 LMTK1 LPAR6 CLIC4 AC007292.3 ZNF521 PHF13
RAP2B SAMSN1 MSS51 CCL2 LLNLR-284B4.2 PSG9 C1orf122 CXXC5 RP11-402G3.3 VSNL1 RP11-597D13.8 TYROBP SERPINA6 TCF4 MAP1B VASH1 SLC16A14 PIERCE2 MGP TCFL5 IGFBP2 NPAT G0S2 SPAG4 KEL
H19 MSC SPP1 COL3A1 RPL22L1 PRRC1 CEBPA LIMS1 FSCN1 MRPL17 GRB2 NPPA GALNT10 IFI6 FAM43A GLRA2 ADAMTSL5 CHD4 SERPINE2 POSTN AC053503.12 HIPK1 RNF2 COL6A3 FGF10-AS1
LAPTM5 LEPROTL1
